# CPC015 MCF7 6H-rwj 21757-10.0

Organism: Homo sapiens
Source: Enrichr library LINCS L1000 Chem Pert
Set type: genes differentially expressed after treatment with a drug or compound
Resource: https://clue.io/

Up-regulated or higher (7):
DNAJB4, CYLC1, ZNF821, PYY, CD7, SLC27A3, ZNF83

Down-regulated or lower (14):
APOBEC3A CEP85 CHD3 CYP1A2 DHX29 DLGAP1 FKBP1A GABRP GATA3 GM2A IL12A LDB3 NALF2 PRKAR1B
